Gene set: BRD-K37764012_PF-3758309_A375_24_h_1.11_um
Species: Homo sapiens
Database: Harmonizome dataset LINCS L1000 CMAP Signatures of Differentially Expressed Genes for Small Molecules
Set type: small molecule perturbation
Association: gene-small molecule associations by differential expression of gene following small molecule perturbation
Measurement: gene expression by L1000 assay

Increased expression (58):
ZW10, H2AC6, WDTC1, TP53, DUSP1, LIMCH1, DMBT1, ENPP1, CCNG2, KLF4, PLAAT3, RRP12, NNMT, RPS27L, DDB2, PBX3, KRT18, HLA-DQA1, H1-2, NR1H2, 1060P11.3, CCT2, TAGLN, ATP2B1, PKP2,
TGM2, H2BC7, DARS1, H2BC12L, RAP1GAP2, EFNB2, SERPINA1, SOX9, SMYD2, EPS8, POSTN, TSC22D1, ADIRF, IDS, H2BC12, RRAD, TSPAN1, MXI1, H4C8, COBL, H2BC9, AQP1, ZMAT3, H2BC5, KRT8,
TCTN1, CYFIP2, MGST3, CCDC92, MAPKAPK3, H2BC6, SHC1, CDKN1A

Decreased expression (63):
- ADI1 (acireductone dioxygenase 1)
- ALOX5AP (arachidonate 5-lipoxygenase activating protein)
- BCHE (butyrylcholinesterase)
- CD24 (CD24 molecule)
- CDC20 (cell division cycle 20)
- CLC (Charcot-Leyden crystal galectin)
- CRELD2 (CRELD disulfide isomerase 2)
- CRTAP (cartilage associated protein)
- CST7 (cystatin F)
- CSTA (cystatin A)
- CTSH (cathepsin H)
- CXCL1 (C-X-C motif chemokine ligand 1)
- CXCL12 (C-X-C motif chemokine ligand 12)
- CXCL5 (C-X-C motif chemokine ligand 5)
- CXCL6 (C-X-C motif chemokine ligand 6)
- DCN (decorin)
- DPT (dermatopontin)
- EBP (EBP cholestenol delta-isomerase)
- ENPP2 (ectonucleotide pyrophosphatase/phosphodiesterase 2)
- FBLN1 (fibulin 1)
- FKBP11 (FKBP prolyl isomerase 11)
- FUS (FUS DNA/RNA binding protein)
- H4C3 (H4 clustered histone 3)
- HLA-DQB1 (major histocompatibility complex, class II, DQ beta 1)
- HMGB2 (high mobility group box 2)
- IFI27 (interferon alpha inducible protein 27)
- IFI6 (interferon alpha inducible protein 6)
- IFITM3 (interferon induced transmembrane protein 3)
- IGL (immunoglobulin lambda locus)
- IQGAP1 (IQ motif containing GTPase activating protein 1)
- JCHAIN (joining chain of multimeric IgA and IgM)
- KCTD12 (potassium channel tetramerization domain containing 12)
- LAMB1 (laminin subunit beta 1)
- LBR (lamin B receptor)
- LSM2 (LSM2 homolog, U6 small nuclear RNA and mRNA degradation associated)
- MLLT11 (MLLT11 transcription factor 7 cofactor)
- MRPL19 (mitochondrial ribosomal protein L19)
- NPM3 (nucleophosmin/nucleoplasmin 3)
- PBK (PDZ binding kinase)
- PCLAF (PCNA clamp associated factor)
- PCNA (proliferating cell nuclear antigen)
- PDIA4 (protein disulfide isomerase family A member 4)
- POLE2 (DNA polymerase epsilon 2, accessory subunit)
- PRG2 (proteoglycan 2, pro eosinophil major basic protein)
- PSD3 (pleckstrin and Sec7 domain containing 3)
- PTGDS (prostaglandin D2 synthase)
- PTGER4 (prostaglandin E receptor 4)
- RAD23B (RAD23 nucleotide excision repair protein B)
- RGS1 (regulator of G protein signaling 1)
- S100A8 (S100 calcium binding protein A8)
- SFRP4 (secreted frizzled related protein 4)
- SLC16A3 (solute carrier family 16 member 3)
- SLPI (secretory leukocyte peptidase inhibitor)
- SMC4 (structural maintenance of chromosomes 4)
- SPARC (secreted protein acidic and cysteine rich)
- SRGN (serglycin)
- STMN1 (stathmin 1)
- TMEM97 (transmembrane protein 97)
- TOP2A (DNA topoisomerase II alpha)
- TUBB (tubulin beta class I)
- TYMS (thymidylate synthetase)
- UBE2C (ubiquitin conjugating enzyme E2 C)
- VGLL4 (vestigial like family member 4)
